# Perturb_5426_KD_ARID1A_SRP356912

Organism: Homo sapiens
Source: Harmonizome dataset PerturbAtlas Signatures of Differentially Expressed Genes for Gene Perturbations
Set type: gene perturbation
Association: gene-gene perturbation associations by differential expression of gene A following perturbation of gene B
Measurement: gene expression by RNA-seq

KD perturbation targeting ARID1A in endometriotic epithelial cells 12Z-ESR1 cell line (Study accession: SRP356912) (PerturbAtlas)

Increased expression (100):
KRR1, KRT8, IGFBP4, SLC25A26, SRFBP1, GNGT1, FSIP1, LTO1, PCSK7, LYPD1, COL6A1, THBS1, VIM, TMEM158, PRNP, CTSL, YIF1B, ATG7, PKD2L2, CCN2, RRBP1, COL6A2, COL1A2, CNNM2, ENO3,
CAST, PEX14, CIMIP2A, ITGB1BP1, CCNA1, PDAP1, PLD4, FLNB, TRRAP, MYO10, MEN1, SRR, HEXB, SPARC, RNF24, KRT17, BTD, RYR3, SLC19A1, PCNX4, HIC1, EPHA2, FOSL1, GANC, ITGB3BP,
LGALS3BP, MALSU1, SLC4A4, PHYKPL, CCND1, CTSA, SLC2A1, ZNF814, ZNF511, TGFBI, ERCC1, MYL9, TMSB4X, CCNH, LUC7L3, FUT8, RNF34, RAD17, SOX9, ENOSF1, MEIOC, PFN1, SNX32, CALR, VEPH1,
HOOK2, LAMA5, NUP153, CCDC85B, COL4A2, FARP1, ZNF575, CCDC85C, MROH8, DDX31, LGALS8, FAM3C, DARS2, CD74, GADD45A, C19orf44, IRS2, NUCLEOLIN, PRPF31, ZNF227, LRPAP1, DPP9, PLA2G6, HNRNPM, ANP32B

Decreased expression (100):
- TSTD2 (thiosulfate sulfurtransferase like domain containing 2)
- CASKIN1 (CASK interacting protein 1)
- CCDC152 (coiled-coil domain containing 152)
- FADS1 (fatty acid desaturase 1)
- EMG1 (EMG1 N1-specific pseudouridine methyltransferase)
- C22orf23 (chromosome 22 open reading frame 23)
- H4C9 (H4 clustered histone 9)
- SNX22 (sorting nexin 22)
- MPI (mannose phosphate isomerase)
- MMP24 (matrix metallopeptidase 24)
- NUDT6 (nudix hydrolase 6)
- ZBTB46 (zinc finger and BTB domain containing 46)
- GLIPR1 (GLI pathogenesis related 1)
- ARHGDIA (Rho GDP dissociation inhibitor alpha)
- TMEM258 (transmembrane protein 258)
- RAPSN (receptor associated protein of the synapse)
- TCP1 (t-complex 1)
- PPP1R13B (protein phosphatase 1 regulatory subunit 13B)
- ZFYVE16 (zinc finger FYVE-type containing 16)
- PSMG4 (proteasome assembly chaperone 4)
- ORMDL2 (ORMDL sphingolipid biosynthesis regulator 2)
- SAMD14 (sterile alpha motif domain containing 14)
- PEX10 (peroxisomal biogenesis factor 10)
- SPC24 (SPC24 component of NDC80 kinetochore complex)
- RTRAF (RNA transcription, translation and transport factor)
- HARBI1 (harbinger transposase derived 1)
- EPB41 (erythrocyte membrane protein band 4.1)
- TMEM53 (transmembrane protein 53)
- PRPF39 (pre-mRNA processing factor 39)
- FZD4 (frizzled class receptor 4)
- BBIP1 (BBSome interacting protein 1)
- BEST1 (bestrophin 1)
- C1orf54 (chromosome 1 open reading frame 54)
- NECAB1 (N-terminal EF-hand calcium binding protein 1)
- SLC2A4RG (SLC2A4 regulator)
- CDK4 (cyclin dependent kinase 4)
- DNAH11 (dynein axonemal heavy chain 11)
- LRRC75A (leucine rich repeat containing 75A)
- LOC122455342 (testis-specific serine/proline-rich protein)
- MED12L (mediator complex subunit 12L)
- ARID1A (AT-rich interaction domain 1A)
- E2F5 (E2F transcription factor 5)
- CDC42SE1 (CDC42 small effector 1)
- HIF1AN (hypoxia inducible factor 1 subunit alpha inhibitor)
- UNC45A (unc-45 myosin chaperone A)
- NKAPD1 (NKAP domain containing 1)
- BNIP3L (BCL2 interacting protein 3 like)
- CFAP126 (cilia and flagella associated protein 126)
- SPATA31H1 (SPATA31 subfamily H member 1)
- MAP7D1 (MAP7 domain containing 1)
- RBBP4 (RB binding protein 4, chromatin remodeling factor)
- ATP2B4 (ATPase plasma membrane Ca2+ transporting 4)
- TMEM97 (transmembrane protein 97)
- SFRP1 (secreted frizzled related protein 1)
- ALX3 (ALX homeobox 3)
- TAX1BP1 (Tax1 binding protein 1)
- RFC5 (replication factor C subunit 5)
- INTS8 (integrator complex subunit 8)
- ERBB2 (erb-b2 receptor tyrosine kinase 2)
- AXL (AXL receptor tyrosine kinase)
- TMEM200B (transmembrane protein 200B)
- MACROH2A1 (macroH2A.1 histone)
- SIK2 (salt inducible kinase 2)
- ABRAXAS1 (abraxas 1, BRCA1 A complex subunit)
- POLR2L (RNA polymerase II, I and III subunit L)
- KANK2 (KN motif and ankyrin repeat domains 2)
- UQCC2 (ubiquinol-cytochrome c reductase complex assembly factor 2)
- MVK (mevalonate kinase)
- LRTOMT (leucine rich transmembrane and O-methyltransferase domain containing)
- GCC1 (GRIP and coiled-coil domain containing 1)
- RNF214 (ring finger protein 214)
- CPM (carboxypeptidase M)
- ATP8B4 (ATPase phospholipid transporting 8B4 (putative))
- GCSAM (germinal center associated signaling and motility)
- TNPO1 (transportin 1)
- FBXL3 (F-box and leucine rich repeat protein 3)
- CACNA1A (calcium voltage-gated channel subunit alpha1 A)
- FTL (ferritin light chain)
- NR2C2AP (nuclear receptor 2C2 associated protein)
- NCAPD3 (non-SMC condensin II complex subunit D3)
- MRNIP (MRN complex interacting protein)
- SLC3A1 (solute carrier family 3 member 1)
- SATL1 (spermidine/spermine N1-acetyl transferase like 1)
- SARM1 (sterile alpha and TIR motif containing 1)
- NOL7 (nucleolar protein 7)
- CDKN2C (cyclin dependent kinase inhibitor 2C)
- KCTD2 (potassium channel tetramerization domain containing 2)
- CRLS1 (cardiolipin synthase 1)
- SMCR8 (SMCR8-C9orf72 complex subunit)
- DDB2 (damage specific DNA binding protein 2)
- DDHD2 (DDHD domain containing 2)
- B3GAT2 (beta-1,3-glucuronyltransferase 2)
- H1-0 (H1.0 linker histone)
- LMNTD2 (lamin tail domain containing 2)
- JUND (JunD proto-oncogene, AP-1 transcription factor subunit)
- MARCHF7 (membrane associated ring-CH-type finger 7)
- SCD (stearoyl-CoA desaturase)
- ZNF263 (zinc finger protein 263)
- ZNF503 (zinc finger protein 503)
- GNB2 (G protein subunit beta 2)
